# TP63 (DataSet_01_325)

Organism: Homo sapiens
Source: KnockTF
Method: differential expression after knockdown or knockout of a transcription factor or cofactor; direction is not given

Most changed genes, in the source's order (500):
DSG4, SAA1, MMP7, SERPINA3, BAMBI, LOXL2, GPRC5B, CFB, S100A8, IFI44, SERPINE2, PTGS2, INHBA, CYP24A1, IFI27, IFI6, SAA2, EPGN, TNC, ADAM19, PAPPA, NFE2L3, LCN2, BIRC3, LAMP3,
TNFAIP3, PIGR, TNFSF18, PI3, CDH2, CAPNS2, PTPRZ1, SERPINE1, MX2, PALMD, TFPI2, IL6, FN1, CA2, CXCL1, IL1A, ATP6V1B1, MIR21, CHST11, TRIM31, PLAUR, ITGA5, CYP2B6, BST2, KLK13,
ADAMTS12, SULT1E1, DCBLD1, PDCD1LG2, ALDOC, SEMA7A, IFI44L, SERPINB3, TAF9B, DENND10, HSPB3, MMP13, MELTF, ITGB6, IL7R, SGK1, TNFRSF11B, ACSL1, AMTN, H4C8, ACSS2, S100A9, RHOU, COL4A2, SERPINB4,
RAB27B, PPFIBP2, UCP2, TLR6, SPRR2A, SLC39A2, CYP4B1, MIRLET7A2, ID2, AMIGO2, PIK3R3, SYT11, SEMA6D, PDZK1IP1, C2orf76, C3, CASP1, APCDD1, SLC46A3, MMP9, CLTRN, TNF, IL20RA, MX1, PNLIPRP3,
FAM20C, TSPAN2, IVL, TMEM45B, EEIG2, RTP4, HPGD, TPST1, CSTA, VNN1, IER3, KRT1, PRODH, TMEM45A, CD274, KRT23, RNF141, FYB1, TMEM38B, MMP2, COL4A1, PLAT, TGM1, DIO2, VSNL1,
LAMC2, PAPSS2, PLA2G7, ERP27, LYPLA1, CXCL2, NRG4, PTPRJ, NRP2, TCEAL1, CAVIN3, CCDC80, FAM171A2, AKAP12, GRHL3, SLC44A4, PROKR2, ATP8B2, CCL20, NANOS1, VGLL1, IL1RN, ANKRD1, FASN, MGAT4A,
KDELR3, SLC2A12, DLEU1, RPTN, ATP1B1, FILIP1L, TGM2, CGN, GPX2, NUDT2, LYRM2, NOB1, ALDH3B2, UGCG, KRT15, ID4, SNORD12C, LSS, HSPB8, CCL28, ABLIM1, LYRM7, TNFRSF10B, RRAGC, ZC3H12A,
HECW2, ARHGDIB, FRY, CCL5, GPR15LG, SCNN1G, SLC27A2, TGFB2, PLCD3, FAM234B, C1S, HAPLN3, CEACAM7, MID1IP1, RGS2, CLEC2B, IDI1, COPZ2, ARLN, RAPGEFL1, HIGD2A, ANXA9, TSC22D3, MCAM, CRABP2,
TSPAN4, SNORD22, ARHGAP23, PDIA5, TLR1, MED11, ME1, POGLUT2, GLTP, SNORD52, SESN3, SNCA, FSTL3, FLRT2, PLA2G4A, EPHX2, TGFBR2, CARD6, KLK6, AXL, ZNF488, TSPAN8, STAC, PEG10, NAALADL2,
CAB39L, PBX1, C1GALT1, DBN1, MFGE8, SNORD4B, IGFBP3, GLB1L2, ABCA4, GPD1L, CAMK2D, TP53TG1, LIF, IGFL4, TNFSF15, SNORD43, KYNU, GTPBP8, THNSL1, IRAK2, ITGAV, HSPA13, GRIP1, ANAPC16, SNORA74A,
FBXW10, PMEPA1, TYW3, BTRC, LPIN1, HLA-DOB, CFAP68, OAS3, MPZL3, VMA22, ERI3, EID1, DPYSL2, SNORD21, MET, GJB2, SPINK5, FLOT2, KRT4, PXDN, CTDSPL, MIR15B, KCTD1, SVBP, SKP1,
ODAPH, SLCO4A1, NHEJ1, SNORD102, PPM1L, MMP1, SLC25A23, LRRC28, GGH, ST14, F3, OCLM, MIR301A, ORAI3, SCGB1A1, GTF2A1L, KCTD12, RAVER2, PLTP, RSAD2, SYDE2, PLD1, SNORD42A, DAP, GABRP,
MATN3, RALGAPA1, SNORD75, LRP2, RRAGB, SLC43A3, NMI, H2BC4, PLAU, GCLC, MYADM, RHBDL2, GXYLT2, NOS1, KRT3, SNORD4A, RIDA, GJC1, DOCK8, LARGE2, GLIPR1, FOXN3, LPCAT1, EVI2B, IL32,
VTI1B, DCAF11, UGDH, CD68, CCL2, CALU, APH1B, AP1M2, HEPHL1, BORCS7, TLCD4, ARL2BP, BLNK, CKAP4, ADAMTS15, IL1R1, KRCC1, FUT2, SNORA61, TXNDC17, ADGRE5, BLID, PLA2G5, BMPER, CROT,
NRP1, CHRNA5, ZNG1A, ANTXR2, FAM106A, STK16, PDK2, ERO1A, LIPH, SNORD26, ITM2C, PLEKHF2, MAOA, ABT1, MMD, TP53INP1, NUP210, ADRB2, THOC7, MUC4, MLLT3, ACYP2, SLC39A7, ADAM9, C5orf15,
RAP2A, L1CAM, ACY1, ADAM8, ZNF124, KIAA1191, LIFR, FST, MIR200C, FBXO27, PLEKHA6, ADI1, ARL15, ANKRD13C-DT, EIF4E3, SNRPA1, PON2, EIF4EBP2, EDN1, TPD52L1, FERMT2, PRKCH, NOP53, IKBKE, NEK11,
SNORD78, IGBP1, RPS6KA5, SNORD28, STEAP1, DBI, VPS35L, B4GALT1, LAMA3, AVEN, PTBP2, CILK1, CCDC25, CD14, SNORA38, SNORD36C, RPS27, SLC9A7, TTYH3, TRIM2, FZD2, POLR1D, SNORD58A, LSM5, SLC4A7,
RPS23, PRDM1, ECE1, GULP1, SLC7A7, HLA-F, FRAS1, NDUFA2, GOLM1, S100A6, CIDEB, ADRA1B, PACC1, IFNGR1, TMEM171, SNORD31, P2RY6, TGFBI, BLOC1S1, C6orf141, ABHD5, NEBL, ZDHHC2, RARRES1, SMAGP,
SLCO2A1, TAF12, ITGB5, PDGFD, SLC16A9, DCAKD, FBXW10B, GALNT5, GRAMD2A, SNHG12, PDIA4, QSOX1, PDLIM4, MFSD2A, RBPMS, TPCN1, STAG3L3, WEE1, TRIO, WBP2, CORO2A, RAB38, MVD, UFC1, SGCB,
ABCC3, NFIA, FZD3, CXCL6, MVK, ABRAXAS1, KLHL13, BTG2, UXS1, MAP1B, NUCB2, DNAL4, AGTPBP1, SNORD25, PIR, ZNF277, SLC1A3, RMND5A, CDIN1, COBLL1, DRC8, SNORD44, SNAP29, SRPX2, RPL10A
